GTF3C2
Homo sapiens, Harmonizome dataset LINCS L1000 CMAP CRISPR Knockout Consensus Signatures

general transcription factor IIIC, polypeptide 2, beta 110kDa.  (NCBI Entrez Gene Database, 2976)

Link: https://ncbi.nlm.nih.gov/gene/2976
Set type: gene perturbation
Association: gene-gene associations by differential expression of gene A following perturbation of gene B
Measurement: gene expression by L1000 assay

Increased expression (249):
LUM, ENPP2, SSBP2, GAPDH, ID1, XIC, RTN2, IGFBP5, SFRP1, CHEK2, COCH, CADM1, TGFBI, IGF2BP3, H1-0, C1S, DCN, ALDH1A1, SPTAN1, LRRC17, JUNB, CDC20, OSR2, COL15A1, GAS1,
PDGFRA, XPNPEP1, CTSK, ID3, ADD3, COL6A2, ANK2, CPM, CCL20, CHKB, YTHDF1, CNN3, LGALS3, GNG11, FUCA1, KDELR3, FGF13, HERPUD1, ME2, CYP1B1, GARS1, CXCL12, POLE2, PLIN2, NR4A1,
ADAMTS5, TPPP3, HSPA1A, BICC1, MSX1, TSPAN13, DES, ARG2, DUSP5, COG7, NIBAN1, TCF4, GPRC5A, NPY, AKAP12, ATF4, RGS4, ACTA1, ECM1, FABP5, CDKN1A, COL3A1, PCOLCE, ADAM12, SLC37A4,
CDKN1C, PEX3, AKR1C3, CHN1, GEM, TLE4, EEF1A2, AQP3, SULT1C2, MFAP4, DUSP1, CILP, MN1, GULP1, DLK1, RCAN2, SNAP25, HACD3, RGL1, ATP6V1D, CD34, CCL21, LPAR1, OAT, PDE4DIP,
CRISPLD2, HSPB1, PDZRN3, GLS, CD36, TFPI2, JAM3, PDGFD, MAGEA3, FBLN1, ALDH1A2, ECHDC1, PTGDS, TAGLN, VPS72, CCL2, PRSS8, DPT, CHMP5, SLC2A3, GOLM1, LGALS2, SEZ6L2, SPINK1, RBKS,
HOXB2, LGALS1, SOD2, SVIL, TIMP1, PDLIM3, TSPAN8, SRP54, ATF3, EMILIN1, MKNK2, GRB7, ID2, TYMP, IL1R1, PRSS3, TMEM135, MTF2, MDH1, DPYD, KCNK3, NBL1, KLHL41, TJP3, PRKAR2B,
CXCL13, ZFP36L2, NUDT9, PLAGL1, SCGB1D2, BDH2, NCOA1, ACVR1B, RHOBTB3, WBP1L, DSE, SLC39A6, GNAS, CKM, SERPINB2, ATP6V1E1, COPE, AKR1B10, SPARCL1, MYL1, MB, MAZ, CFAP298, ADIPOR2, PMAIP1,
ST3GAL5, TRAF5, COL6A3, C7, PMP22, NUPR1, PLK1, EGFL6, GLIPR1, BTG3, CXCL14, COG5, GPX4, CA2, STC2, PHYH, PCLO, BIRC3, PTGER3, ARHGEF7, CEL, TPM2, GLB1L2, PDP1, RAMP3,
LIMA1, CCN3, PMM2, BAD, FHL1, PHTF2, METTL9, ABCA8, JPT1, FSD1, NAV3, PENK, ADCY3, NCK1, AKAP8L, TRMT11, ZDHHC6, TCEAL9, MMD, UGDH, NINL, GRB14, NR3C1, PMM1, MX1,
SEC23IP, CD74, ATAD2, ATP2A1, CCL19, ITPR1, BET1, ABHD3, COL5A1, PDE8A, TBX3, GSTA1, UBE2B, MAP7, FBXL12, CXCL5, IGHMBP2, PDE4A, HIC2, SFRP4, MSMB, IL32, PCSK5, NNT

Decreased expression (250):
S100A8, S100A9, FCGBP, EIF1AY, HBB, SNCA, LCN2, BAMBI, RPS4Y1, HOPX, PODXL, KDM5D, SORL1, TACSTD2, ASS1, ARG1, MATN2, TYROBP, FCER1G, SRGN, S100A12, TFF3, SLC39A8, FPR1, ALOX5AP,
ETS1, DDX3Y, ADGRG1, TCN1, C1QB, SLC75A1, SLC2A5, SLC43A3, CLC, CX3CR1, MNDA, PPBP, MXRA5, CD99, FCN1, S100A2, GFAP, TP63, OXTR, LASP1, ZW10, PTPRZ1, LGALS13, DEFA4, LPCAT1,
ANOS1, LY6D, SFN, PLP1, C3AR1, TFF1, F2R, TRIM14, FCER1A, IGFBP2, ACKR3, PITX3, SUV39H1, PSMF1, BHLHE41, CEACAM8, RNF128, FERMT1, SERPINB5, TMEM255A, CTSD, AIF1, CST7, HSD17B6, CYP4F3,
AHNAK2, MMP12, ERLIN2, ABCG2, ITGAM, KRT15, SOSTDC1, KRT13, ADO, SLC7A5, ITGB2, SLC25A37, PLXNA1, PRTN3, ALDH5A1, CLEC7A, PDZK1IP1, TFR2, SERPINA1, PUF60, PIPOX, OLR1, BCHE, MID1, BRINP3,
SERPINB9, SAMSN1, VSIG4, DEGS1, CALML3, HCLS1, CYBB, CD93, PSMD7, INSR, ARHGDIB, HBD, RNASE2, POLR2L, CPA3, MAMLD1, MICAL2, FCGR3B, PLS3, USP9Y, NMRK1, CD163, NKG7, SAP18, FBXW2,
MYBL1, UGT2B17, ENPP1, ANKS1B, MUC2, GCLM, CXADR, TERT, LDLRAD4, PRG2, TRIM29, EMP2, COL18A1, KRT7, TARP, RNASET2, RADX, BAG3, ZNF329, CRK, CST1, DHFR, SMYD2, LAPTM5, CD53,
CXCL8, PGK1, APPBP2, MSN, PI3, PMP2, ADORA3, RNASE3, PDZK1, RBM8A, KCTD3, KRT1, SLC7A11, PHOX2A, VSNL1, BBOX1, SPATA20, UST, PTN, SERPINB4, CHI3L1, SERPINE2, S100A7, PRPF4, ASMTL,
FBP1, RTN3, PTHLH, ELANE, KRT6B, APMAP, MYO1F, NCAM1, NXT2, TTTY15, AOPEP, CA12, FBXO11, MBL2, SLC46A3, ADAM9, SCGB2A2, BACE1, TXN, SFTPA2, LIN7C, SPOCK2, ANKRD11, C6orf62, SLCO2B1,
ACYP2, AMACR, CYTIP, FMO3, PSMD10, EPN2, GPM6A, OLIG2, LEFTY1, DIAPH2, STEAP3, ZMIZ1, S100B, NR2F6, ZC3HAV1, PHACTR1, PPIB, GYPC, SERPIND1, AREG, CLEC2B, FBXO28, LMO3, SLC6A1, ATP1B2,
CSPG4, BTK, MAFB, AVL9, BPI, F3, APOC1, LTF, FGR, KHDRBS3, CD300A, RUNX3, SELL, EIF3J, F8, TENM4, PTPRE, WARS1, SLC6A14, FEM1B, MS4A4A, TPP1, CSTA, LST1, DSP
